Gene set: BRD-K36055864_-666_HT29_6.0_h_10.0_um
Species: Homo sapiens
Database: Harmonizome dataset LINCS L1000 CMAP Signatures of Differentially Expressed Genes for Small Molecules
Set type: small molecule perturbation
Association: gene-small molecule associations by differential expression of gene following small molecule perturbation
Measurement: gene expression by L1000 assay

Increased expression (159):
ARID4B, H2AC6, BRD2, 1060P11.3, MAP1LC3B, THBS1, CCNL1, AMOTL2, EPHA2, SH3BP4, COL11A1, TXNL4B, H3C10, RAPGEF2, BCL10, MAPRE2, GSTM3, PTBP2, H1-0, EZR, ADM, NR4A2, PTPN1, TENT5A, ELF1,
KLF9, RSRC2, PHLDA1, BTG3, DMTF1, CCN1, ZNF274, H2BC4, TUFT1, H2AC14, CCN2, CD1E, SOX9, KIF2C, ID1, RAE1, KLF4, IRF7, PER2, ID2, FBXW7, MIR22HG, H2BC5, NFKBIE, PMAIP1,
ATF3, KLF6, ID4, AKAP13, GADD45B, H3-3B, S100P, SMAD3, SPAG9, F2RL1, FOS, H4C11, EIF5A, GTF2B, EGR2, ATG12, DDIT3, GEM, DUSP6, SWAP70, TRIB1, JMJD1C, CDKN1A, NR4A1, CDK17,
AREG, H2BC9, KLF10, EREG, SAT1, TOP1, RASA1, GADD45A, TNFRSF12A, TIPARP, RHOB, TSC22D2, DNMBP, H2BC21, H2BC6, USP15, SMCHD1, EMP1, RND1, WSB1, ZNF24, GPRC5A, HES1, FHL2, RIOK3,
FOSB, H2BC12L, ZFP36, DDB2, DUSP1, NFE2L2, EGR3, NRIP1, HBEGF, LGALS8, RARA, SOX4, H2BC12, INTS6, FOSL1, RGS2, TXNIP, PTPN12, NUP98, NR4A3, OASL, IER2, CHIC2, SERTAD2, COQ10B,
ADGRG6, EGR1, CYP1A1, PKN2, NRG1, ISG20, H2BC10, ANXA3, H2AC13, H2BC7, INHBA, H1-2, H4C8, IER3, IL6ST, RYBP, CAB39, FNDC3B, TNFAIP3, PTGS2, RBM39, CXCL8, H2BC8, MCL1, PLK2,
YTHDC1, ANXA1, CTNNAL1, MAFF, PPP1R15A, CHD1, CFLAR, CEBPD, FLRT3

Decreased expression (70):
- AGPAT5 (1-acylglycerol-3-phosphate O-acyltransferase 5)
- AKAP1 (A-kinase anchoring protein 1)
- B3GNT1
- BCAP31 (B cell receptor associated protein 31)
- C14orf132 (chromosome 14 open reading frame 132)
- C3 (complement C3)
- CA12 (carbonic anhydrase 12)
- CANT1 (calcium activated nucleotidase 1)
- CEBPA (CCAAT enhancer binding protein alpha)
- COMT (catechol-O-methyltransferase)
- CSK (C-terminal Src kinase)
- CXCR4 (C-X-C motif chemokine receptor 4)
- DPYSL2 (dihydropyrimidinase like 2)
- EFCAB14 (EF-hand calcium binding domain 14)
- ELP1 (elongator acetyltransferase complex subunit 1)
- ENTREP3 (endosomal transmembrane epsin interactor 3)
- GAS1 (growth arrest specific 1)
- GATA2 (GATA binding protein 2)
- GCLM (glutamate-cysteine ligase modifier subunit)
- GPNMB (glycoprotein nmb)
- HMGN4 (high mobility group nucleosomal binding domain 4)
- HSPA1A (heat shock protein family A (Hsp70) member 1A)
- HSPA8 (heat shock protein family A (Hsp70) member 8)
- ICMT (isoprenylcysteine carboxyl methyltransferase)
- IDH1 (isocitrate dehydrogenase (NADP(+)) 1)
- IGL (immunoglobulin lambda locus)
- IL32 (interleukin 32)
- IMP3 (IMP U3 small nucleolar ribonucleoprotein 3)
- IRAK1 (interleukin 1 receptor associated kinase 1)
- KEAP1 (kelch like ECH associated protein 1)
- LRIG1 (leucine rich repeats and immunoglobulin like domains 1)
- MME (membrane metalloendopeptidase)
- MPZL1 (myelin protein zero like 1)
- MT1M (metallothionein 1M)
- MTMR4 (myotubularin related protein 4)
- MUC16 (mucin 16, cell surface associated)
- NUP62 (nucleoporin 62)
- PCSK1 (proprotein convertase subtilisin/kexin type 1)
- PIP4K2B (phosphatidylinositol-5-phosphate 4-kinase type 2 beta)
- PIR (pirin)
- PKM (pyruvate kinase M1/2)
- PLBD1 (phospholipase B domain containing 1)
- PODXL (podocalyxin like)
- PRUNE2 (prune homolog 2 with BCH domain)
- PUS7 (pseudouridine synthase 7)
- RCN1 (reticulocalbin 1)
- SCD (stearoyl-CoA desaturase)
- SCGB2A1 (secretoglobin family 2A member 1)
- SEL1L3 (SEL1L family member 3)
- SEMA5A (semaphorin 5A)
- SLC1A3 (solute carrier family 1 member 3)
- SLC39A6 (solute carrier family 39 member 6)
- SLC39A8 (solute carrier family 39 member 8)
- SLC52A2 (solute carrier family 52 member 2)
- SLC6A8 (solute carrier family 6 member 8)
- STEAP3 (STEAP3 metalloreductase)
- SUV39H1 (SUV39H1 histone lysine methyltransferase)
- THAP11 (THAP domain containing 11)
- TLCD3A (TLC domain containing 3A)
- TLE1 (TLE family member 1, transcriptional corepressor)
- TMEM109 (transmembrane protein 109)
- TPBG (trophoblast glycoprotein)
- TPD52L1 (TPD52 like 1)
- TRAK2 (trafficking kinesin protein 2)
- TRIM29 (tripartite motif containing 29)
- UBE3C (ubiquitin protein ligase E3C)
- VGLL4 (vestigial like family member 4)
- XBP1 (X-box binding protein 1)
- XPOT (exportin for tRNA)
- ZNF423 (zinc finger protein 423)
